CRCGN008_HEPG2_24H:E11
Homo sapiens, Harmonizome dataset Carcinogenome Chemical Perturbation Carcinogenicity Signatures

tin (ii) chloride 2.48 um perturbation at 24 h in HEPG2 (Carcinogenome)

Set type: small molecule perturbation
Association: gene-small molecule perturbation associations by differential expression of gene following small molecule perturbation
Measurement: gene expression by L1000 assay

Increased expression (43):
- CYCS (cytochrome c, somatic)
- INPP4B (inositol polyphosphate-4-phosphatase type II B)
- ADRB2 (adrenoceptor beta 2)
- E2F2 (E2F transcription factor 2)
- STAP2 (signal transducing adaptor family member 2)
- P4HTM (prolyl 4-hydroxylase, transmembrane)
- KLHL21 (kelch like family member 21)
- AMDHD2 (amidohydrolase domain containing 2)
- PMM2 (phosphomannomutase 2)
- ABCC5 (ATP binding cassette subfamily C member 5)
- ABHD6 (abhydrolase domain containing 6, acylglycerol lipase)
- TIAM1 (TIAM Rac1 associated GEF 1)
- HSPA1A (heat shock protein family A (Hsp70) member 1A)
- SHB (SH2 domain containing adaptor protein B)
- TBPL1 (TATA-box binding protein like 1)
- GPC1 (glypican 1)
- NNT (nicotinamide nucleotide transhydrogenase)
- MAPKAPK5 (MAPK activated protein kinase 5)
- MAP7 (microtubule associated protein 7)
- MEST (mesoderm specific transcript)
- GADD45A (growth arrest and DNA damage inducible alpha)
- USP6NL (USP6 N-terminal like)
- IL17B (interleukin 17B)
- TBP (TATA-box binding protein)
- FPGS (folylpolyglutamate synthase)
- IKZF1 (IKAROS family zinc finger 1)
- PEX6 (peroxisomal biogenesis factor 6)
- KCNQ4 (potassium voltage-gated channel subfamily Q member 4)
- MMAB (metabolism of cobalamin associated B)
- MAPK4 (mitogen-activated protein kinase 4)
- TRIM13 (tripartite motif containing 13)
- PITX1 (paired like homeodomain 1)
- COL11A2 (collagen type XI alpha 2 chain)
- TNP1 (transition protein 1)
- INAVA (innate immunity activator)
- RGS1 (regulator of G protein signaling 1)
- MAPKAPK2 (MAPK activated protein kinase 2)
- LOC124900388 (uncharacterized LOC124900388)
- HS6ST1 (heparan sulfate 6-O-sulfotransferase 1)
- MPC1 (mitochondrial pyruvate carrier 1)
- ENOX1 (ecto-NOX disulfide-thiol exchanger 1)
- SELENOW (selenoprotein W)
- EFNA1 (ephrin A1)

Decreased expression (39):
- SLC35F2 (solute carrier family 35 member F2)
- ZNF586 (zinc finger protein 586)
- SLC25A13 (solute carrier family 25 member 13)
- TRIB3 (tribbles pseudokinase 3)
- HSD17B11 (hydroxysteroid 17-beta dehydrogenase 11)
- FASTKD5 (FASTK mitochondrial RNA regulator 5)
- CCDC86 (coiled-coil domain containing 86)
- TARBP1 (tRNA guanosine 2 -O-methyltransferase TARBP1)
- SPAG4 (sperm associated antigen 4)
- RNPS1 (RNA binding protein with serine rich domain 1)
- ERBB2 (erb-b2 receptor tyrosine kinase 2)
- PSMD2 (proteasome 26S subunit ubiquitin receptor, non-ATPase 2)
- SCCPDH (saccharopine dehydrogenase (putative))
- RNF167 (ring finger protein 167)
- EDEM1 (ER degradation enhancing alpha-mannosidase like protein 1)
- PKIG (cAMP-dependent protein kinase inhibitor gamma)
- FIS1 (fission, mitochondrial 1)
- ALDH1A1 (aldehyde dehydrogenase 1 family member A1)
- OXA1L (OXA1L mitochondrial inner membrane insertase)
- PCK2 (phosphoenolpyruvate carboxykinase 2, mitochondrial)
- ZNF134 (zinc finger protein 134)
- CCNB1 (cyclin B1)
- CASP7 (caspase 7)
- SETD5 (SET domain containing 5)
- SCAND1 (SCAN domain containing 1)
- TXNDC9 (thioredoxin domain containing 9)
- ST6GALNAC2 (ST6 N-acetylgalactosaminide alpha-2,6-sialyltransferase 2)
- NRIP1 (nuclear receptor interacting protein 1)
- HSPA8 (heat shock protein family A (Hsp70) member 8)
- ZRSR2 (zinc finger CCCH-type, RNA binding motif and serine/arginine rich 2)
- CCNH (cyclin H)
- ADRM1 (ADRM1 26S proteasome ubiquitin receptor)
- CASP5 (caspase 5)
- CD1B (CD1b molecule)
- NR2F6 (nuclear receptor subfamily 2 group F member 6)
- DCK (deoxycytidine kinase)
- PSME3IP1 (proteasome activator subunit 3 interacting protein 1)
- PIBF1 (progesterone immunomodulatory binding factor 1)
- BCL9 (BCL9 transcription coactivator)
